BC-34-IH52_0.01uM
Homo sapiens, Harmonizome dataset NIBR DRUG-seq U2OS MoA Box Gene Expression Profiles

Dose=0.01uM, Bromodomain inhibitor-9, bET inhibitor BD1 selective targeting BRD4 (Novartis, 118695109)

Link: https://pubchem.ncbi.nlm.nih.gov/compound/118695109
Set type: drug perturbation
Association: gene-drug perturbation associations by differential expression of gene following drug perturbation
Measurement: gene expression by RNA-seq

Increased expression (25):
- FAU (FAU ubiquitin like and ribosomal protein S30 fusion)
- LGALS1 (galectin 1)
- TMSB10 (thymosin beta 10)
- NDUFA11 (NADH:ubiquinone oxidoreductase subunit A11)
- ROMO1 (reactive oxygen species modulator 1)
- RPS16 (ribosomal protein S16)
- RPL18A (ribosomal protein L18a)
- RPS27 (ribosomal protein S27)
- C19orf33 (chromosome 19 open reading frame 33)
- APRT (adenine phosphoribosyltransferase)
- RPS29 (ribosomal protein S29)
- RPL38 (ribosomal protein L38)
- SNU13 (small nuclear ribonucleoprotein 13)
- RPS21 (ribosomal protein S21)
- BCO1 (beta-carotene oxygenase 1)
- RPLP1 (ribosomal protein lateral stalk subunit P1)
- VWDE (von Willebrand factor D and EGF domains)
- MRPL52 (mitochondrial ribosomal protein L52)
- RPL27 (ribosomal protein L27)
- SNRPD2 (small nuclear ribonucleoprotein D2 polypeptide)
- RPL18 (ribosomal protein L18)
- OTOP2 (otopetrin 2)
- S100A2 (S100 calcium binding protein A2)
- PTCD1 (pentatricopeptide repeat domain 1)
- RPL37A (ribosomal protein L37a)

Decreased expression (13):
- UBL4A (ubiquitin like 4A)
- CIC (capicua transcriptional repressor)
- POMGNT2 (protein O-linked mannose N-acetylglucosaminyltransferase 2 (beta 1,4-))
- TMEM203 (transmembrane protein 203)
- DHRS2 (dehydrogenase/reductase 2)
- DLST (dihydrolipoamide S-succinyltransferase)
- MAGED1 (MAGE family member D1)
- GNAQ (G protein subunit alpha q)
- SSC4D (scavenger receptor cysteine rich family member with 4 domains)
- TMEM255B (transmembrane protein 255B)
- PI4KB (phosphatidylinositol 4-kinase beta)
- CYSTM1 (cysteine rich transmembrane module containing 1)
- MARCKSL1 (MARCKS like 1)
